# EVX1

Organism: Homo sapiens
Source: Harmonizome dataset CM4AI KOLF21J CRISPRi Gene Perturbation Atlas
Set type: gene perturbation
Association: gene-gene perturbation associations by differential expression of gene A following perturbation of gene B
Measurement: gene expression by RNA-seq

even-skipped homeobox 1. This gene encodes a member of the even-skipped homeobox family characterized by the presence of a homeodomain closely related to the Drosophila even-skipped (eve) segmentation gene of the pair-rule class. The encoded protein may play an important role as a transcriptional repressor during embryogenesis. [provided by RefSeq, Jul 2008] (NCBI Entrez Gene Database, 2128)

Increased expression (242):
PCDHA6, UNC13C, AZGP1, TKTL1, CACNA1I, GFAP, LILRB5, SIGLEC7, LRG1, RSPO1, DPEP2, HES4, OR1A1, IL12RB1, FAM170A, HHEX, PLEKHG7, INHBB, NAPSA, FBXL8, SPINK4, PDIA2, NEU4, CCL3L3, MFAP5,
UBE2NL, OR4D9, MPP4, CFAP58, CYP4A22, LEP, IL23R, OR4E2, PPP1R3A, HBM, SPINK14, SPINK13, GPR21, SP7, OTUD6A, GADL1, CD163, PSCA, CCDC38, LRRIQ4, TMEM121, PADI1, OASL, SPMIP6, ERVW-1,
GBP3, ROPN1B, GPX6, GPR33, MGAT4D, STMN4, FIMP1, FMO2, ANGPTL8, ASDURF, SMIM36, DUSP13B, NHERF4, H3C13, H4C12, H4C14, MUCL3, CFAP276, MEIOSIN, CPHXL2, TAF9B, TFF2, BDKRB2, UTS2, PGLYRP2,
SBSN, TFEC, SCYL1, ZIC4, CYP3A4, TMEM235, SLC22A25, ALG10B, TIMD4, FRK, XKR3, LY6K, TBX10, MS4A5, CNTN3, ASIC4, LRRC73, LRRC72, LRRC70, CLDN2, CLRN1, ANKS4B, MR1, NIM1K, KCNK3,
KLK11, MYF5, MYF6, KRT1, EGR2, NTF4, CHRNA6, ZNF366, VAX2, HLA-DQA1, APOD, HYLS1, LY96, HOPX, DHH, TAS2R50, ARR3, S100A14, MAMDC4, SERPINB11, MAP3K19, EFCAB3, KLF1, CERKL, CTAGE15,
ODF4, OR56A3, SLC13A2, DRD5, CDHR5, C2CD4B, CCL15, GFRAL, SDSL, LAMP5, GPR50, CSNK1A1L, TMPRSS15, ZBED6, PSMA8, SLCO1C1, GPR149, MEIS1, GOLGA8J, TGM5, TGM6, LY6G6C, SIDT1, TGM7, APOL1,
VCAM1, INSL4, PRR15L, GPR61, OR14J1, TBC1D26, TOPAZ1, TSPAN32, TPTE2, NTN5, DDX4, DAND5, POTEC, SLC7A4, RGS8, DCN, PENK, MC1R, CHRNB2, TLR2, FBXL19, NFKBIA, EI24, NRL, PIK3R5,
PRMT8, ABCB1, HLA-DRA, RPL14, PLEKHM3, NOPCHAP1, CENPH, PHLDA3, PGAM5, NLRP10, CDH10, UPRT, CCDC74B, PLEKHD1, NRDE2, COX7A2L, SUMO1, TYW2, SLC25A44, ANG, LYPD6, COMMD4, CISD3, GPR161, ANAPC11,
OTOA, SLC39A4, LRR1, PEPD, EFNA2, TMCC3, RPS15, COG3, WDFY2, PRELID1, GCAT, FAM124B, GAMT, PRPF39, PPP1R15A, DNMT3A, TTI1, RPS21, FDXR, PBX4, NOTCH3, TSGA10IP, PLEK2, NXPH3, C1orf116,
SMIM3, FTL, ACSBG2, LRRTM2, MSTO1, FAM171B, SDHD, TENT5C, BLOC1S6, GXYLT1, FKBPL, PPTC7, TUBB6, NHERF1, ZDHHC1, TBPL1, ABHD14A

Decreased expression (108):
GYPE, PCDHB4, HCST, FPR1, HYKK, FPR2, EFHB, IL31RA, FADS6, NAT16, PRSS35, ACRBP, HIGD1C, LIPH, RSPH1, CLEC14A, RAI2, SLC5A9, LIN54, CD79A, RUNDC3A, THOP1, NPIPB12, GGA2, ANKS1A,
INSYN1, RBBP8NL, SLC22A13, MESP1, ZFP92, TMPRSS7, KCNJ4, HAPLN2, FAM186B, HAL, FBXO4, IL5RA, REP15, FBXL22, TNC, RRP36, TNNC1, RAB27B, CTRL, GRHL2, KIFAP3, TRDMT1, AMPD3, ZSCAN32, CDC14A,
CCDC183, FAM222A, APCDD1, CMTM8, RNF212, ING5, CHRNE, CACNB1, PTPN11, ABAT, PPP1R1A, ZNF143, RMP64, GPR37, AP3B2, AADAT, EGLN2, SCIMP, CKAP4, TPD52L1, MRPL55, SLC4A10, ATP2A3, H2AC7, PFKM,
PCDHB2, TTLL10, FER, TMEM120B, PTPRG, TCP10L, EMC10, POLR3H, KDM5B, ERAL1, OCRL, NUP153, COX17, TMEM190, DNAH8, ANAPC4, GOLT1B, CDH7, COQ5, DGKZ, NOL4, NBPF14, LCLAT1, CCNQ, AKAP12,
H2BC9, HIF1A, TGFBI, AKAP6, ANP32B, NSUN5, OPLAH, TBC1D5
